Gene list: pioglitazone mus musculus gpl1261 gds4413 chdir
Species: Mus musculus
Database: Enrichr library Drug Perturbations from GEO 2014
Study: GDS4413
Set type: genes differentially expressed after treatment with a drug or compound
Resource: http://www.ncbi.nlm.nih.gov/geo/

Up-regulated or higher (219):
Kcnab3, AW552076, Tgtp2, Vwa3b, Gm19531, Trem2, C230079E05Rik, Hjurp, Slc25a12, BB051952, Herc2, Erdr1x, Coro6, Herc6, Cst7, Tsc22d1, BB427399, BF462741, Rorb, Hmgcs1, Dnai1, Acta2, Emcn, Nt5e, Shprh,
AW125210, Ednra, Hba-a2, Serping1, Bhlhe41, Hbb-bs, AV352957, 8030447M02Rik, 6330417A16Rik, BB537978, Mecr, Tex9, E030016H06Rik, Slc13a3, H2-L, Tmod2, Erc1, BB215529, Ryr3, Vwf, Snap91, Cd34, BM293643, BB520404, Exph5,
Mxra7, AW543049, BM196689, 2900034C19Rik, BB430201, BG072331, Ifitm3, BB641320, Adhfe1, Gstt2, BB044088, Kcnq5, Myl1, Yipf4, AI747732, Mid1, Slc22a8, 5830462P14Rik, Kansl1, Pomc, Vtn, 1425113_X_AT, BB521034, BE948333, Enpp1,
BM119933, BB283819, Tgm2, BG075374, H2-Aa, Mapk11, Kdm5b, Atp6v1h, Tcf12, Kansl1l, BB531021, Itgb2, Prdm5, Mdfic2, BB026958, AU067733, A230071A22Rik, Scd1, BM120561, Adgre1, AV323439, BB041834, Slco1a4, Kalrn, BI714082,
Nmt2, Pf4, Atp13a5, 9530086O07Rik, Myoc, Tek, 1439200_X_AT, BB453864, BM201377, Ccl6, Gvin1, Arpc1b, H2-D1, Klk6, Col3a1, H2-T11-ps, Rspo1, Aox1, Ankrd11, Cd68, BB471990, 4832406H04Rik, Tgfbi, BB243259, Acvr1c,
Xist, Osbpl3, Pabpc1, Tshz2, Tns2, AB041803, AW546318, BM245368, 5230400M03Rik, Abcb1a, BB367473, Itih5, Wnt5b, Slc6a13, Btg1, BB040234, BB730792, Pcp2, Tfg, Fmod, Cp, AW907492, Slc26a8, BG801845, Cd93,
Rassf3, Prrx1, Icam2, BG070566, BB481606, Col1a2, Fcrl2, Arhgap31, Apod, H4c8, Huwe1, Aox4, Cxcl13, Srebf1, BB476471, Fzd6, BF464701, Als2, Myh7b, BM247333, BB451702, Lum, Eps15, Mrc1, Rarres2,
BB304331, A330076H08Rik, BB355888, Cthrc1, BM124834, Itm2a, Efhc1, Cx3cr1, Fv1, Atp10b, BQ176837, Ninj2, AI585789, Ddit4l, AW489338, Slc25a45, BM206839, BB162460, Rasal2, Thbs4, Col6a3, 5031426D15Rik, AI480643, AU019852, BB037375,
BB073651, BG076361, Inmt, 2900072G11Rik, Ccl9, Edn3, Col5a1, Itih2, Tie1, Enpp6, Ube4b, BM200586, Abca1, Cd53, Mbtd1, AW107249, Prdm2, Mpeg1, BB218551

Down-regulated or lower (138):
Dsc3, Fign, Krt8, Gm12371, Igkv6-23, Gm3893, BB386653, Castor2, Clic6, Mtrex, Tsc22d1, BM117570, Helz, Snhg14, Srsf2, Dlk1, Gpr101, Snurf, Slc16a8, Taok1, Rxrg, Defb1, Adra2a, Prr32, Prdm16,
Cldn2, Oca2, Cd24a, Xpo7, Dapp1, Bbx, Baiap3, Arhgap26, Krt18, Shox2, Ptger3, AW548720, Camk2d, Avl9, Vgll3, Entpd7, Zhx3, Cntn6, Ttr, Ecel1, BB524771, Cd36, Tpbg, BB386302, Unc13c,
Cartpt, LOC544903, Nmbr, Trh, Slc10a4-ps, Apaf1, Pkib, Sla, Mucl2, Efhd2, Calml4, Adcyap1, F5, Stox1, B3galt1, Klf4, Intu, Hgf, Vegfd, Clta, Bcl2l11, BB308405, Arhgap6, Ecrg4, Sulf1,
Adat2, Glra2, BG862223, Qrfpr, Iglc2, Sstr1, Sbspon, Mcu, S100a8, Iglv1, Spata31f1b, Kcnf1, Prl, Kcne2, Esr1, Cntn3, Shh, Synpo2, Penk, BE957389, Efnb2, Pgap1, Gpr6, AW547468, Sh2b2,
Galc, Plxnc1, Cd44, Plin4, Mir1931, BB660139, Trhr, Iglc3, Mia, 9330109K16Rik, Hif3a, Drd1, Zfp280d, Angpt1, Zfp991, AI605517, BM941075, AW551984, S100a9, C3, Lcn2, Gpx3, Foxp2, Ackr4, BM238972,
Irs4, Dnajc28, Cldn1, Cd47, Gm3579, Prkg2, Myh7, Otx2, Inpp4a, AW491006, Cdkn1c, BB119158, Rab43
